Organism: Homo sapiens
Source: Enrichr library RummaGEO DrugPerturbations 2025
Set type: genes differentially expressed after treatment with a drug or compound
Resource: https://rummageo.com/

Up-regulated or higher (1639):
AARD, ABCA8, ABCB4, ABCB6, ABHD4, ABHD6, ABHD8, ABTB3, ACAA2, ACADVL, ACAP1, ACBD4, ACP2, ACSL4, ACTA2, ACTG1, ACTMAP, ACVR1, ACYP2, ADAM28, ADAMTS1, ADAMTS5, ADCK5, ADCY6, ADCY8,
ADGRE5, ADGRL2, ADGRL3, AEBP1, AGA, AGBL2, AGPAT4, AGRN, AHNAK2, AHR, AHRR, AIFM2, AJUBA, AK5, AKIRIN2, AKR1C1, AKR1C3, AKR7A2, ALAS1, ALDH1A2, ALDH9A1, ALDOC, ALG13, ALKBH6, ALKBH7,
ALOX5AP, AMN1, AMY1C, AMY2B, ANAPC15, ANGPT1, ANGPTL4, ANKH, ANKRD13D, ANKRD37, ANKZF1, ANO10, ANO9, ANOS1, ANPEP, ANTXR2, ANXA1, ANXA2, ANXA2R, AP1S1, AP5S1, APBB1, APBB3, APCDD1, APLN,
APMAP, APOBEC3C, APOC1, APOC2, APOE, APOLD1, ARC, ARF4, ARF6, ARFGAP3, ARFGEF3, ARG2, ARHGAP18, ARHGAP33, ARHGAP9, ARHGEF10L, ARHGEF25, ARHGEF3, ARHGEF39, ARHGEF9, ARID3B, ARID5A, ARL3, ARL4A, ARL8A,
ARLN, ARMC7, ARMC9, ARMH1, ARPC1A, ARPC3, ARPP21, ARRB2, ARRDC3, ARTN, ASCC1, ASF1A, ASGR2, ASPH, ASPSCR1, ATF3, ATG3, ATOH8, ATOSB, ATP1A3, ATP1B1, ATP1B3, ATP6AP1, ATP6V0C, ATP6V1B2,
ATP6V1G1, ATP8B3, ATXN1, AUP1, AXIN2, AXL, B2M, B3GALT4, B3GNT3, B3GNT5, B3GNT9, B4GALNT1, BAIAP2, BAIAP3, BARX1, BBC3, BBIP1, BBLN, BCAM, BCAP29, BCAR1, BCL10, BCL11A, BCL2A1, BCL2L11,
BCL3, BCL6, BDNF, BEST1, BEX3, BEX4, BHLHE40, BHLHE41, BIN1, BLZF1, BMF, BMPER, BNIP3, BNIP3L, BRDT, BRK1, BRSK1, BSG, BTBD17, BTBD2, BTG1, BTG2, BUD23, C12orf75, C14orf132,
C16orf54, C16orf95, C1orf162, C1orf21, C2CD4C, C2orf66, C3AR1, C3orf18, C5AR1, C5AR2, C9orf40, CA13, CA2, CA5B, CA8, CA9, CACFD1, CACHD1, CACNA1C, CACNA1G, CACNA1H, CACNA2D4, CALCOCO1, CALM1, CALU,
CAMK1D, CAPZA1, CAPZB, CARHSP1, CASK, CASP4, CASTOR2, CATSPER1, CAVIN1, CBFB, CCDC163, CCDC184, CCDC34, CCDC50, CCDC88B, CCL2, CCL3, CCL3L1, CCL5, CCM2, CCNA1, CCND3, CCNI, CCNL1, CCS,
CD109, CD163, CD163L1, CD164, CD177, CD276, CD2AP, CD300A, CD300C, CD37, CD38, CD44, CD46, CD47, CD55, CD58, CD59, CD68, CD69, CD70, CD79B, CD82, CD83, CD86, CD8A,
CD9, CD99, CDC25C, CDC42EP3, CDC42EP4, CDCA4, CDCP1, CDH24, CDHR1, CDK16, CDK19, CDK9, CDKN1B, CDKN2B, CDKN2C, CDKN3, CDPF1, CEBPZOS, CEP70, CERS4, CERS6, CFAP96, CFDP1, CFH, CFHR1,
CFL2, CFP, CHMP2A, CHPF, CHRNE, CHST2, CIAO2B, CIB2, CIRSR, CISD2, CLBA1, CLDN12, CLEC1B, CLIP3, CLMN, CLSTN3, CNIH1, CNIH3, CNN2, CNN3, CNTN4, COL15A1, COL18A1, COL4A2, COL6A1,
COL6A2, COL7A1, COL9A2, COLEC12, COMMD1, COMMD3, COMMD3-BMI1, COPZ1, CORIN, CORO2B, CPEB3, CPXM1, CR1, CR1L, CRADD, CRAT, CREB3L1, CREM, CRIM1, CRISPLD1, CRK, CRLF2, CRTC1, CRY1, CRYM,
CSF1, CSF1R, CSF2RA, CSNK2B, CSRNP1, CST3, CST7, CTAGE6, CTBS, CTDSP1, CTDSPL, CTNNA1, CTNNB1, CTSD, CTSK, CTSL, CTSO, CUBN, CUEDC1, CXADR, CXCL1, CXCL10, CXCL2, CXCL3, CXCL8,
CXCR2, CXCR4, CXXC1, CXXC5, CYP11A1, CYP1B1, CYSLTR1, CYTH4, DAB2IP, DACT3, DAD1, DAPK1, DAZAP2, DAZL, DBH, DBI, DCAF6, DCHS1, DCTN3, DCTN4, DCTN6, DDAH2, DDB2, DDR1, DDX39B,
DEDD, DEGS2, DENND1C, DEPDC1, DHCR7, DHRS9, DHRSX, DHX40, DHX58, DKK2, DLL1, DLX5, DMAC1, DMAP1, DMPK, DNAJB2, DNAJC1, DNAJC15, DOCK6, DOK7, DONSON, DORIP1, DPCD, DPEP2, DPP4,
DPYSL4, DR1, DRAM1, DTNB, DUSP10, DUSP12, DUSP14, DUSP2, DUSP4, DUSP5, DUSP6, DYNLT1, ECEL1, ECM1, EDNRB, EEIG2, EFEMP2, EFNA3, EFNB3, EGFL7, EGR1, EGR2, EGR3, EGR4, EHD2,
EID1, EIF1, EIF4A3, EIF4E3, EIF5A2, ELL2, EMC7, EMD, EMP1, ENDOV, ENO1, ENO2, ENO3, ENPP2, ENTREP3, EPDR1, EPHB3, EPHX1, EPS8L1, EPSTI1, EREG, ERG28, ERLEC1, ERLIN2, ERMAP,
ERRFI1, ETFB, ETFBKMT, ETFRF1, ETS2, ETV4, EVI2A, EVI2B, EZR, F11R, F13A1, F2RL3, F3, F8A1, FABP3, FABP4, FADS2, FAM114A1, FAM131B, FAM13A, FAM153A, FAM234A, FAM3A, FAM3C, FAM43A,
FAM8A1, FARP1, FBLN5, FBXL5, FBXO8, FBXW5, FCAR, FCER2, FCGR2A, FCGR2B, FCGR2C, FCHSD1, FCRLA, FDPS, FDXR, FERMT2, FERMT3, FGD1, FGD3, FGF11, FGFR1, FGFR3, FGFR4, FHIP2B, FIG4,
FIGN, FILIP1L, FIMP1, FKBP2, FKRP, FLOT1, FLT1, FN1, FNDC11, FNIP1, FOS, FOSB, FOSL1, FOSL2, FOXD1, FSCN1, FSD1, FTH1, FUCA1, FURIN, FXYD2, FXYD5, FYN, FZD7, FZD9,
GAA, GABRR2, GADD45A, GALNT12, GALNT15, GALNT2, GALP, GAPDH, GARIN1A, GARIN4, GARRE1, GATA2, GBE1, GBP2, GCA, GET3, GFPT1, GFPT2, GGPS1, GIPC2, GIPC3, GIPR, GJA1, GLCCI1, GLMP,
GLTP, GMNN, GNA15, GNAI1, GNAS, GNG11, GNG2, GNG5, GOLGA1, GOLGA8A, GOLGA8M, GOLIM4, GOLM1, GPAT3, GPC1, GPNMB, GPR137, GPR137C, GPR153, GPR161, GPR162, GPR173, GPR183, GPR3, GPR35,
GPR68, GPR85, GPRC5C, GPSM3, GPX1, GPX3, GPX4, GPX7, GREB1, GRTP1, GSN, GSTM3, GSX1, GTF2H5, GTF2IRD2B, GTSF1, GYG2, H1-0, H1-10, H1-2, H2AB1, H2AC11, H2AC14, H2AC19, H2AJ,
H2BC12, H2BC21, H2BC9, H3-3B, H3C7, HADH, HAUS1, HBEGF, HHEX, HHLA2, HID1, HIF1A, HILPDA, HINT2, HLA-B, HLA-E, HLX, HMCES, HMGB2, HMGCL, HMGCS1, HMOX1, HMSD, HOXA10, HOXA11,
HOXA13, HOXA3, HOXA4, HOXA5, HOXA7, HOXA9, HPCAL1, HPGD, HPSE, HS3ST1, HS6ST1, HSD17B10, HSD17B12, HSD17B14, HSD17B7, HSF2BP, HSPA5, HTATIP2, HTRA3, ICAM2, ICAM5, ID1, ID2, IDI1, IDS,
IER2, IER3, IFI27L2, IFI30, IFIT2, IFIT3, IFITM1, IFITM3, IFRD1, IFT140, IFT46, IFT52, IFT57, IFT74, IFT81, IGFBP3, IGFBP4, IGFBP7, IGLON5, IGSF10, IKBIP, IL10RB, IL13, IL17RA, IL18RAP,
IL1B, IL21R, IL22RA1, IL3RA, IL4I1, IL6, IL7R, IMPG2, INAFM1, INHBA, INSIG2, IQSEC2, IRAK2, IRF1, IRF2BP2, IRF2BPL, IRF7, IRF9, IRS2, IRX3, IRX5, IRX6, ISG15, ITGA4, ITGA7,
ITGAM, ITGAX, ITGB1, ITGB3BP, ITGB4, ITGB5, ITGB7, ITM2B, ITM2C, ITPKA, JAG2, JAKMIP2, JAZF1, JKAMP, JMJD6, JPT1, JUN, JUND, JUP, KANK2, KCND1, KCNH2, KCNH8, KCNJ14, KCNJ2,
KCNK6, KCNMB4, KCNN2, KCNN3, KDELR1, KIF23, KIFC3, KIR2DL4, KIRREL2, KLC4, KLF10, KLF2, KLF4, KLF6, KLF7, KLF8, KLHL27, KLHL5, KLK1, KLLN, KREMEN1, KRT7, KRT80, KSR1, L1CAM,
L3MBTL4, LAIR1, LAMA2, LAMA5, LAMTOR3, LAPTM4A, LAPTM4B, LAPTM5, LARP6, LARP7, LCNL1, LDHA, LDLR, LDLRAD4, LEPROT, LGALS1, LGALS12, LHPP, LILRA2, LILRA6, LILRB4, LIMD1, LIMD2, LINC02798, LIPE,
LIPG, LITAF, LLGL2, LMBR1, LMNA, LMO1, LMO2, LMTK1, LMTK3, LOC102724428, LOC112694756, LONP1, LPAR1, LPAR2, LPAR5, LPL, LPXN, LRMDA, LRP10, LRRC4, LSM3, LTC4S, LTK, LY6E, LY6G6C,
LY86, LYPD6B, LYPLA2, LYZ, LZTFL1, LZTS1, MAFB, MAFF, MAGED1, MAGED2, MAGED4B, MAN1B1, MANBAL, MAP1LC3B, MAP2K1, MAP3K13, MAPK7, MAPK8IP1, MARCHF2, MARCHF3, MATCAP2, MATN2, MBOAT7, MCAM, MCF2L,
MCL1, MCOLN2, MCOLN3, MCUB, MDK, MDM2, MED18, MED29, MEIS1, MEIS3, METRNL, METTL23, MFSD11, MGAM, MGARP, MICOS10-NBL1, MICU2, MIDN, MILR1, MINDY4, MITF, MLPH, MMADHC, MMD, MMEL1,
MMP1, MMP10, MMP12, MMP13, MMP14, MMP15, MMP24OS, MMRN1, MNAT1, MNMIP1, MOB3B, MOB4, MOCS1, MORF4L1, MPP3, MPZ, MRC2, MRNIP, MRO, MRPS6, MS4A14, MS4A7, MSMO1, MT1E, MT1X,
MT2A, MTA3, MTFR1, MTSS1, MUC20, MVB12A, MVK, MX1, MXD3, MXI1, MYADM, MYCBP2, MYH10, MYL12A, MYL6B, MYL9, MYLIP, MYO10, MYO1B, MYO1G, MYO6, MYRF, MZF1, NABP1, NAMPT,
NAP1L5, NATD1, NAV1, NBDY, NBPF15, NCALD, NCAM2, NCAPG, NCEH1, NCF1, NCF2, NCF4, NCOA7, NCOR2, NCR3, NDC80, NDFIP2, NDRG1, NDUFA2, NDUFA7, NECTIN1, NECTIN2, NEDD4L, NEDD9, NEGR1,
NEK2, NEU4, NFATC1, NFATC4, NFIA, NFIL3, NFKB2, NFKBIA, NFKBIL1, NFKBIZ, NFYB, NGEF, NGRN, NHERF1, NHSL1, NHSL3, NINJ2, NIPA1, NIT1, NKG7, NKX3-1, NLRP1, NLRP3, NLRP4, NMUR1,
NOG, NOL3, NOSIP, NPIPB11, NPIPB3, NPRL3, NPTN, NQO1, NR0B1, NR4A1, NR4A2, NR4A3, NRBP1, NRBP2, NRG4, NRIP3, NRM, NSMCE1, NSUN7, NT5E, NTAN1, NTN1, NTNG2, NUCB2, NUDT7,
NXPH3, OAS3, OAZ2, OBSL1, OCIAD1, OPLAH, OPTN, OR13A1, ORAI3, OS9, OSR2, OTUD1, OTUD7B, OVOL1, P2RX1, P2RX4, P2RY1, P2RY6, P3H1, P3H2, P3H3, P3H4, P4HA1, P4HA2, PABPN1L,
PACSIN1, PADI2, PAF1, PAK4, PALM, PANX2, PAPSS2, PAQR5, PBK, PBX3, PBXIP1, PCBP3, PCBP4, PCDHB16, PCNX2, PCSK4, PDE1B, PDE4C, PDE9A, PDGFA, PDGFRB, PDK3, PDK4, PDLIM2, PDLIM4,
PDLIM7, PDPK1, PEAR1, PEF1, PER1, PFKFB3, PFKFB4, PFN1, PFN4, PGAM4, PGAP1, PGGHG, PGK1, PGM1, PGM2L1, PGPEP1, PHACTR1, PHETA1, PHF11, PHF19, PHF21A, PHLDA1, PHLDA2, PHLDA3, PHLDB1,
PHOSPHO1, PHTF1, PHTF2, PI15, PIF1, PIGP, PIGU, PILRA, PIMREG, PITPNM1, PIWIL4, PKDCC, PKIB, PLA2G4B, PLCD1, PLD2, PLD3, PLEKHA2, PLEKHG2, PLEKHH3, PLEKHN1, PLIN2, PLK3, PLP2, PLPP1,
PLPP6, PLPPR2, PLXDC2, PLXNB2, PLXNC1, PNCK, PNPLA2, PNPLA7, PNPLA8, PNRC1, POLR2G, POLR3GL, POMP, POPDC1, POPDC2, PPARD, PPARG, PPDPF, PPFIA4, PPIC, PPIF, PPM1M, PPME1, PPP1R13L, PPP1R14C,
PPP1R15A, PPP1R1B, PPP1R2, PPP1R3G, PPP2R2A, PPP2R3C, PPP2R5B, PPP2R5C, PRDX1, PRDX4, PRDX5, PRKACB, PRKAR1A, PRKCE, PRKRA, PRL, PRMT2, PRNP, PROK2, PRR13, PRSS12, PRSS27, PRSS35, PRUNE2, PSMB2,
PSMG2, PSTPIP2, PTEN, PTGER4, PTGIR, PTGIS, PTGS1, PTGS2, PTK7, PTMS, PTPMT1, PTPN6, PTPRA, PTPRN, PTPRN2, PTRHD1, PTTG1, PTX3, PYROXD2, QPCT, QPRT, QSOX1, RAB13, RAB15, RAB17,
RAB23, RAB24, RAB26, RAB27B, RAB2A, RAB37, RAB3B, RAB43, RAC2, RAI14, RALB, RAP1A, RAP1B, RAP2C, RAPGEFL1, RARA, RASA4, RASA4B, RASAL3, RASGEF1A, RASGRP4, RASSF4, RASSF8, RAX, RBM23,
RBM3, RBP4, RCCD1, REC8, REEP1, REEP3, RELB, RELL1, RET, RFESD, RFLNB, RFX8, RGL2, RGS1, RGS16, RGS18, RGS2, RHBDD2, RHBDF1, RHEX, RHOB, RHOH, RHOU, RHPN2, RIPOR2,
RNASE1, RNASE2, RNASE3, RNASEH1, RNASEH2A, RNASET2, RNF103-CHMP3, RNF11, RNF130, RNF149, RNF19B, RNF220, RNFT1, RNFT2, ROBO3, RPL36AL, RRAS, RSRP1, RTN2, RTN4R, RTN4RL2, RUMY4, RUNX1, RUNX2, RUNX3,
S100A10, S100A11, S100A12, S100A14, S100A9, SALL2, SALL4, SAMSN1, SC5D, SCAF1, SCAMP2, SCARB2, SCD5, SCGB3A1, SCHIP1, SCN1B, SCN4A, SCNN1D, SCOC, SDC2, SDC3, SDHAF3, SEC23B, SELENOS, SELENOT,
SEMA3A, SEMA3C, SEMA4C, SEMA6A, SENP6, SEPSECS, SEPTIN10, SEPTIN6, SEPTIN7, SEPTIN8, SERINC2, SERPINB10, SERPINB9, SERPINE2, SERPINI1, SERTAD1, SESN1, SFRP1, SFTPA2, SFXN1, SFXN3, SGCB, SGK1, SGO1, SH3BGRL,
SH3BGRL3, SH3BP5, SH3GL1, SH3PXD2B, SH3TC1, SHCBP1, SHF, SHISA2, SHISA4, SHKBP1, SIAH1, SIGIRR, SIGLEC14, SIGLEC5, SIPA1, SKA2, SKAP2, SKIL, SLAMF1, SLC17A7, SLC22A17, SLC24A3, SLC29A3, SLC2A1, SLC2A14,
SLC2A3, SLC2A6, SLC37A1, SLC37A2, SLC38A1, SLC38A12, SLC38A3, SLC39A10, SLC39A8, SLC41A3, SLC43A2, SLC46A3, SLC66A1, SLC67A1, SLC6A8, SLC7A10, SLC7A7, SLC9A7, SLCO3A1, SLFN5, SMAD6, SMAD7, SMAP1, SMARCA1, SMARCD3,
SMIM14, SMIM24, SMIM29, SMIM3, SMOX, SMPD1, SMYD3, SNAP91, SNAPC1, SNAPC2, SNN, SNPH, SNRPN, SNX10, SNX3, SOAT2, SOCS1, SOCS2, SOCS3, SOS1, SOWAHC, SOX4, SP100, SPA17, SPAG4,
SPARC, SPATA2, SPATA20, SPATC1L, SPIB, SPINT1, SPMAP2, SPMIP4, SPNS1, SPOCK1, SPON2, SPPL2A, SPPL2B, SPRY1, SPRY2, SPSB1, SPTBN4, SPTSSA, SQLE, SQSTM1, SRC, SRD5A1, SRD5A2, SRD5A3, SRGN,
SRP54, SRSF4, SRSF5, SSBP2, SSBP3, SSR2, ST14, ST3GAL3, ST3GAL5, ST6GALNAC2, ST7L, ST8SIA5, STARD10, STARD3NL, STARD4, STC1, STEAP1, STING1, STMP1, STOM, STON1, STS, STX12, STX1A, STX1B,
STX5, STXBP1, STXBP5, STYX, SUB1, SULF2, SULT1A3, SUMO2, SUPT3H, SUSD3, SV2A, SV2B, SYAP1, SYNGR1, SYNJ2, SYNPO2, SYTL2, TACSTD2, TADA3, TAF7, TAGLN2, TASL, TBC1D10A, TBC1D13, TBC1D17,
TBCD, TBX19, TBX6, TBXAS1, TCAIM, TCEA2, TCEA3, TCEAL9, TCIRG1, TCTA, TDO2, TDRKH, TEAD2, TEKT5, TENT5A, TESK2, TESMIN, TGFB1, TGFB1I1, TGFBR3, TGIF1, THBS1, THEMIS2, THOC7, TIMM17B,
TIMP1, TIMP2, TIPARP, TIPE1, TIPE3, TKFC, TLE3, TLE5, TM2D1, TM6SF1, TMBIM6, TMCC2, TMCO1, TMEM100, TMEM106C, TMEM117, TMEM121B, TMEM14A, TMEM158, TMEM163, TMEM175, TMEM185A, TMEM219, TMEM229B, TMEM233,
TMEM237, TMEM255A, TMEM35B, TMEM39B, TMEM41B, TMEM44, TMEM45A, TMEM54, TMEM59, TMEM60, TMEM87B, TMEM8B, TMEM91, TMOD1, TMOD2, TMT1A, TMTC1, TMTC2, TNF, TNFAIP2, TNFAIP6, TNFRSF12A, TNFRSF14, TNFSF14, TNFSF9,
TNNI2, TNNT1, TNS1, TOB1, TOX2, TP53I11, TP53INP1, TP53INP2, TP73, TPI1, TPM2, TPM4, TPSAB1, TPSB2, TPST1, TRAF1, TRAF5, TRAPPC1, TRAPPC5, TREM1, TRIB1, TRIB2, TRIM59, TRIM8, TRIOBP,
TRIP10, TRIP4, TRPC1, TSC22D3, TSEN34, TSHZ2, TSLP, TSNAX, TSPAN3, TSPYL2, TTLL3, TTLL6, TTLL7, TUBA1A, TUBB2A, TUBB4A, TUBB4B, TUBG2, TUBGCP2, TUFT1, TVP23B, TWF1, TWIST1, TWSG1, TXNIP,
TXNL4A, TYROBP, U2AF1, UBASH3B, UBB, UBC, UBE2B, UBE2D2, UBE2E3, UBL3, UBL4A, UBLCP1, UCHL1, UCP2, UFSP2, UGCG, ULBP2, ULBP3, UNKL, UPP1, USB1, UST, UXT, VAMP2, VANGL2,
VCAN, VEGFA, VGF, VLDLR, VMP1, VOPP1, VPS28, VSIG10, VSIR, VSTM2L, VWA1, VWA5A, WAS, WDR13, WDR45B, WDR54, WDTC1, WFS1, WNT7B, XAGE1A, YAP1, YIPF3, YJU2B, YPEL1, YPEL3,
YPEL5, YWHAE, YWHAZ, ZBTB1, ZBTB25, ZC3H6, ZDHHC1, ZDHHC12, ZDHHC24, ZEB1, ZFAND6, ZFP36, ZFP36L1, ZFPM1, ZFYVE19, ZFYVE28, ZMAT1, ZNF117, ZNF219, ZNF222, ZNF251, ZNF26, ZNF300, ZNF385A, ZNF395,
ZNF414, ZNF433, ZNF44, ZNF461, ZNF469, ZNF503, ZNF513, ZNF517, ZNF580, ZNF700, ZNF703, ZNF75A, ZNF853, ZYX

Down-regulated or lower (1367):
AAK1, AAMP, AARS1, AARS2, AASDHPPT, ABCB10, ABCB7, ABCC4, ABCE1, ABHD17C, ABR, ACAA1, ACACA, ACAD9, ACLY, ACOD1, ACTR2, ACTR3, ADAR, ADAT1, ADCY7, ADCY8, ADGRA2, ADIPOR2, ADISSP,
ADPGK, AFF3, AFG3L2, AGK, AGO4, AGPAT3, AGPS, AHSA1, AK2, AK3, AK8, AKAP1, AKAP13, ALDH18A1, ALDH1L2, ALG9, ALKBH1, ALPK3, AMER1, AMMECR1L, AMOTL1, ANAPC1, ANKLE1, ANKRD13B, ANKRD27,
ANKRD33B, ANKRD36C, ANKS1A, ANXA6, AP2B1, AP5M1, APEH, APEX1, APEX2, API5, AREL1, ARF3, ARHGAP1, ARHGAP17, ARHGAP19, ARHGAP35, ARHGDIB, ARHGEF1, ARHGEF18, ARHGEF2, ARID1A, ARIH1, ARMC10, ARPC2, ARRB1,
ASB1, ASH1L, ASH2L, ASPM, ASS1, ATAD1, ATAD2, ATAD2B, ATAD3A, ATAD3B, ATF6B, ATG16L1, ATG5, ATMIN, ATP11A, ATP1A4, ATP2A2, ATP2A3, ATP5F1D, ATP5PB, ATRN, ATXN10, AVL9, AZIN1, B3GALNT2,
B4GALT5, BAG6, BAZ1A, BAZ1B, BCAT1, BCL2, BCS1L, BDH1, BDP1, BFAR, BID, BIRC6, BLM, BLMH, BLTP1, BLTP2, BLTP3A, BMS1, BOP1, BRCA2, BRD3, BRD4, BRI3BP, BSDC1, BTK,
BYSL, C1orf216, C2CD5, C6orf62, C8orf33, CALR, CAMKK2, CAMSAP1, CANX, CAPRIN1, CARS1, CASC3, CBL, CCAR2, CCDC149, CCDC6, CCNA2, CCNE1, CCNF, CCR2, CCT3, CCT5, CCT6A, CCZ1B, CD163L1,
CD53, CD74, CD99L2, CDAN1, CDC23, CDC25A, CDC42BPB, CDC42SE1, CDC50A, CDC5L, CDC6, CDCA7, CDCA7L, CDK11B, CDK12, CDK4, CDK6, CDV3, CELF1, CELSR3, CEP104, CEP170, CEP250, CEP350, CERK,
CERS6, CFAP97, CGGBP1, CHAC1, CHAF1A, CHAMP1, CHD3, CHD4, CHD6, CHD7, CHD8, CHML, CHORDC1, CHST11, CIAO1, CIITA, CIZ1, CLASP2, CLINT1, CLSTN1, CLSTN2, CLTC, CLTCL1, CLUH, CNBP,
CNDP2, CNOT11, CNOT12, COA7, COG5, COL8A2, COLGALT1, CORO1C, CORO2A, CPOX, CPSF7, CPT1A, CRBN, CRKL, CRTAP, CS, CSE1L, CSGALNACT2, CSNK1E, CSTF3, CTDP1, CTDSP2, CTPS1, CTSZ, CUL2,
CUL4A, CUL5, DAZAP1, DBNL, DCAF12, DCAF17, DCAKD, DCTD, DCTN1, DCTN5, DDB1, DDI2, DDIAS, DDX10, DDX17, DDX18, DDX23, DDX24, DDX42, DDX46, DDX47, DDX54, DDX56, DENND10, DENND11,
DENND3, DENND5A, DESI2, DFFA, DGCR2, DHX15, DHX33, DHX34, DHX37, DHX38, DHX8, DHX9, DIAPH1, DICER1, DIDO1, DIP2B, DIS3L, DKC1, DLAT, DLGAP3, DNAAF5, DNAJA1, DNAJA3, DNAJA4, DNAJB1,
DNAJB11, DNAJB12, DNAJC11, DNAJC5, DNMT1, DOCK2, DOCK5, DOP1A, DOT1L, DPH2, DPYSL2, DTL, DTX4, DUS1L, DUSP7, DVL1, DVL3, DZIP1, E2F1, EARS2, EBPL, ECHS1, ECPAS, EDEM2, EDEM3,
EEF2K, EFHD2, EFTUD2, EGFL7, EHMT1, EHMT2, EIF2AK1, EIF2AK4, EIF2B5, EIF3A, EIF3B, EIF3G, EIF3J, EIF3L, EIF4A2, EIF4B, EIF4EBP1, EIF4G1, EIF4G3, ELAC2, ELOA, ELOVL5, ELP2, EMB, EMSY,
ENGASE, ENOSF1, ENTPD1, ENTPD6, EP400, EPHB4, EPRS1, ERCC2, ERCC3, ERLIN1, ERN1, ESF1, ESYT2, ETF1, EWSR1, EXO1, EXOC3, EXOC7, EXOSC10, EXOSC2, EYA3, FAM107B, FAM120A, FAM199X, FAM53B,
FAM78A, FAN1, FANCB, FANCD2, FAR1, FARSA, FBXO30, FBXO45, FBXW11, FBXW2, FEM1B, FIGNL1, FKBP4, FLAD1, FOXD4L6, FOXK1, FOXK2, FOXN3, FOXP4, FOXRED1, FRMD3, FTSJ1, FTSJ3, FUBP3, FUS,
FXN, FYB1, G3BP1, G3BP2, GAB2, GAPVD1, GARS1, GART, GATD3, GBGT1, GCC1, GCN1, GEMIN4, GEMIN5, GFM1, GFOD1, GID8, GIGYF2, GIT1, GLB1, GLYAT, GLYR1, GMCL1, GNL3L, GNPNAT1,
GON4L, GOT2, GPATCH11, GPATCH8, GPT2, GRAMD4, GRB10, GRB2, GRSF1, GSE1, GSPT1, GTF2H1, GTF2I, GTF3A, GTF3C2, GTF3C4, GTPBP1, GYS1, HACD3, HAUS6, HDAC8, HDGF, HDHD5, HDLBP, HEATR1,
HEATR3, HEATR5A, HEBP2, HECTD1, HERC1, HERC2, HERC4, HGS, HIP1, HIPK1, HIPK2, HIRA, HLA-DMA, HLA-DRA, HMG20A, HMGA1, HMGB3, HMOX2, HNRNPA0, HNRNPA1, HNRNPAB, HNRNPF, HNRNPR, HNRNPU, HNRNPUL2,
HOMER2, HRH2, HSP90AA1, HSP90AB1, HSPA4L, HSPA8, HSPA9, HSPD1, HSPH1, HTATSF1, HUWE1, HVCN1, HYCC2, HYOU1, IARS1, IBTK, ICE1, ICMT, ICOSLG, IDE, IDH1, IFI16, IFNGR2, IFRD2, IGF2BP2,
IL31RA, IL6R, ILF3, ILRUN, IMMT, IMPA2, IMPACT, IMPDH2, INCENP, INPP4A, INPP5D, INSIG1, INSR, INTS1, INTS14, INTS7, IPO5, IPO7, IRAK1, IREB2, IRF8, ISG20L2, ISOC2, JADE1, JADE2,
JDP2, JPT2, JRK, KANSL3, KARS1, KAT2A, KATNIP, KBTBD11, KCNA3, KCTD2, KDELR2, KDM3B, KDM4A, KHDRBS1, KHSRP, KIAA0930, KIF13B, KIF1B, KIF1C, KIF21B, KLHL18, KLHL42, KLHL8, KLHL9, KMT2A,
KMT2B, KMT2C, KMT2D, KNOP1, KPNA1, KPNB1, LAMP5, LARP1, LARP4, LARP4B, LARS1, LARS2, LAS1L, LASP1, LBR, LCOR, LETM1, LGR4, LIN54, LMNB2, LNPEP, LOC102724560, LPCAT1, LPCAT4, LPIN2,
LRIF1, LRIG1, LRIG3, LRP5, LRPAP1, LRPPRC, LRRC37A2, LRRC58, LRRC59, LRRFIP1, LRRK1, LSM11, LTV1, LUZP1, M6PR, MACF1, MACROH2A1, MAD2L1, MAFG, MAK16, MAML1, MAP3K3, MAP3K4, MAP4, MAP4K4,
MAP4K5, MAPK1, MAPK14, MAPKAP1, MAPKAPK3, MARCKS, MARS1, MAU2, MAVS, MBNL1, MBTPS1, MCCC2, MCM10, MCM3, MCM4, MCM5, MCM6, MCM7, MCMBP, MCRS1, MDC1, MDH2, MDN1, MED12, MED24,
MED6, MEGF9, MEN1, METAP1, METTL13, METTL16, METTL26, METTL2B, MFAP1, MFN2, MFSD1, MGA, MGAT4B, MGAT5, MINDY2, MIS18BP1, MIURF, MKI67, MKNK2, MLC1, MLEC, MLH1, MLLT1, MMUT, MOGAT2,
MPO, MPRIP, MPV17, MRAS, MRM1, MRM2, MRPL24, MRPL3, MRPL45, MRPL49, MRPL9, MRPS25, MRPS27, MS4A3, MSANTD4, MSN, MTA1, MTA2, MTAP, MTBP, MTCH2, MTCL2, MTDH, MTHFD1, MTHFD1L,
MTHFD2, MTMR14, MTNAP1, MTPN, MTR, MUL1, MUSK, MX2, MYB, MYBBP1A, MYBL2, MYC, MYCBP2, MYH9, MYO18A, MYO1F, MYO9A, NAA35, NAA50, NACA, NACC1, NADSYN1, NAF1, NARS1, NASP,
NAT10, NBPF14, NBPF19, NCAPD3, NCAPG2, NCBP1, NCBP3, NCKAP1L, NCLN, NCOA4, NCOR2, NCR3LG1, NCS1, NDST1, NDUFA10, NEK6, NELFB, NELFCD, NEMF, NEMP1, NFX1, NFYA, NID1, NIF3L1, NIPSNAP2,
NKAPD1, NLE1, NLN, NME2, NMI, NMT1, NNT, NOB1, NOC2L, NOC3L, NOL10, NOL11, NOL6, NOL8, NOL9, NOLC1, NOM1, NONO, NOP14, NOP16, NOP58, NPEPPS, NPIPB13, NPM3, NPR2,
NR3C1, NRDC, NRDE2, NSD1, NSD2, NSD3, NSMAF, NSUN2, NT5C2, NUCKS1, NUDCD3, NUDT21, NUDT3, NUFIP2, NUP153, NUP188, NUP205, NUP42, NUP43, NUP98, NUS1, NXPE3, OAF, OGDH, OGFOD1,
OGFRL1, OGT, OTUD4, OTULIN, P2RY2, P2RY8, PA2G4, PABPC1, PABPC4, PAGR1, PAICS, PALB2, PARP1, PARVG, PATL1, PBX2, PCDHB11, PCID2, PCYT1A, PCYT2, PDAP1, PDCD11, PDCD2, PDIA4, PDPK1,
PDS5A, PDXDC1, PEA15, PECAM1, PER2, PES1, PEX6, PFAS, PFKL, PGAM5, PGAP4, PGBD2, PGM2, PHACTR3, PHB2, PHF20, PHF3, PHGDH, PHIP, PHKA2, PHRF1, PI4KA, PI4KB, PIEZO2, PIGN,
PIGS, PIK3CB, PIK3CG, PIK3R4, PIKFYVE, PIP4K2B, PITPNC1, PITRM1, PLAGL2, PLCG1, PLEK, PLEKHB2, PLPBP, PLXND1, PM20D2, PMS1, POGK, POGLUT1, POLA1, POLE, POLE3, POLGARF, POLK, POLR1A, POLR1B,
POLR1D, POLR1E, POLR1G, POLR3C, POLR3D, POLR3E, POLR3G, POM121, POMGNT1, POMT2, POU2F1, PPARGC1B, PPIP5K2, PPM1F, PPP1R14B, PPP1R9B, PPP2R5E, PPP4R3B, PPP5C, PPRC1, PRCC, PRDX3, PRKCB, PRKDC, PRP4K,
PRPF19, PRPF8, PRR11, PRR14L, PRRC1, PRRC2B, PRRC2C, PSAT1, PSEN1, PSMA6, PSMB7, PSMD2, PSME3, PSME3IP1, PSMF1, PSMG1, PTCD3, PTDSS1, PTGES2, PTPN22, PUM2, PUS7, PXK, PYDC1, PYGB,
QARS1, QSER1, QSOX2, QTRT2, RAB8A, RABEPK, RAD51C, RAD51D, RAD54L2, RALGAPB, RANBP2, RAPGEF1, RASSF2, RBBP5, RBM12, RBM12B, RBM14-RBM4, RBM15, RBM15B, RBM19, RBM28, RBM39, RC3H2, RCAN2, RCC1,
RCC1L, RCC2, RCSD1, RELL2, REV3L, REXO4, RFWD3, RFX5, RGPD1, RGS19, RHBDD1, RHOBTB2, RHOQ, RHOT1, RIOX1, RITA1, RMI2, RMND5A, RNASE12, RNASEH1, RNF123, RNF167, RNF168, RNF169, RNF20,
RNF24, RNF31, RNF40, RNF41, ROGDI, RPAP1, RPIA, RPL13A, RPL14, RPL17-C18orf32, RPL27A, RPL4, RPL7L1, RPL9, RPRD2, RPS10, RPS20, RPS3A, RPS6KA1, RPS6KA3, RPS6KB1, RPS6KB2, RPTOR, RPUSD3, RPUSD4,
RRM1, RRP12, RRP1B, RRS1, RSAD1, RSL1D1, RSU1, RTL6, RXRA, SAAL1, SACM1L, SACS, SAFB2, SAMD4B, SAMM50, SCAF4, SCAF8, SCAMP1, SCAMP3, SCAMP4, SCAP, SCARB1, SCD, SCFD2, SCLY,
SCO1, SCRIB, SDAD1, SDHC, SEC14L3, SEC16A, SEC23IP, SEC61A1, SEC63, SEL1L, SEPHS1, SEPTIN11, SEPTIN9, SERBP1, SERINC5, SETD1B, SETD2, SETD5, SETD7, SETDB1, SETX, SF1, SF3B1, SF3B2, SF3B3,
SFPQ, SH3BP2, SHLD2, SHMT2, SHPRH, SIAH2, SIRPA, SIRPB2, SIRT1, SKIC8, SLAIN2, SLC15A2, SLC16A1, SLC17A9, SLC19A1, SLC19A2, SLC1A4, SLC1A5, SLC22A16, SLC23A1, SLC25A1, SLC25A15, SLC25A32, SLC25A44, SLC26A2,
SLC29A1, SLC35A5, SLC35B4, SLC35F2, SLC36A1, SLC39A14, SLC39A6, SLC39A7, SLC40A1, SLC45A3, SLC5A3, SLC5A6, SLC6A4, SLC71A2, SLC7A1, SLC7A5, SLC7A8, SLC8B1, SLC9D1, SLF1, SLF2, SLFN11, SLMAP, SMARCA2, SMARCC1,
SMARCC2, SMC1A, SMCR8, SMG1, SMG7, SMG8, SMIM7, SMPD4, SMYD5, SND1, SNX17, SNX19, SNX27, SNX29, SNX30, SNX5, SOAT1, SORD, SOX12, SPECC1, SPECC1L, SPG11, SPINDOC, SPNS1, SRP72,
SRPK1, SRPRA, SRRM1, SRRM2, SRRT, SRSF1, SSH2, SSR1, ST3GAL4, ST6GAL1, STARD7, STAT3, STAT5A, STIMATE, STIP1, STK10, STK38, STX16, STX3, SUDS3, SUPT16H, SUPV3L1, SURF4, SURF6, SUZ12,
SWAP70, SYK, SYNCRIP, SYNE3, TAF1, TAF15, TAF4B, TAF5L, TAOK1, TAOK2, TARDBP, TARS1, TASOR2, TATDN2, TBC1D16, TBC1D22B, TBC1D2B, TBCCD1, TBCE, TBCK, TCERG1, TCF7L1, TCOF1, TCP1, TDG,
TDRD9, TECR, TEP1, TET2, TET3, TEX2, TEX261, TFDP1, TFEC, TFRC, TGFBRAP1, THAP12, THAP4, THRA, THRAP3, TICRR, TIFAB, TIMELESS, TIMM44, TIMMDC1, TKT, TLR2, TMC8, TMED2, TMEM109,
TMEM126B, TMEM127, TMEM164, TMEM184B, TMEM184C, TMEM185B, TMEM192, TMEM248, TMEM33, TMEM43, TMEM63A, TMPO, TMT1B, TNIP2, TNN, TNPO2, TNPO3, TNS3, TOMM40L, TOMM70, TONSL, TOP1, TOP1MT, TOP3A, TOPBP1,
TOPORS, TOR1A, TOR3A, TP53BP2, TPCN1, TPP2, TPX2, TRAK1, TRAK2, TRAM1, TRAP1, TRAPPC11, TRAPPC3, TRIM14, TRIM24, TRIM27, TRIM35, TRIM37, TRIM44, TRIM46, TRIM65, TRIP13, TRMT13, TRNT1, TRPC4AP,
TRPM2, TRPM7, TRRAP, TSPOAP1, TSPYL1, TSR1, TTC21B, TTC7A, TTI1, TTL, TTLL10, TTLL4, TTR, TUBB, TUBE1, TUBGCP4, TULP4, TWNK, TXLNA, TXNDC5, TXNRD1, TYRO3, TYSND1, TYW3, UBA1,
UBA2, UBAC1, UBAP2L, UBE2G2, UBE2K, UBE2O, UBE2V1, UBE3A, UBE4B, UBN1, UBN2, UBQLN2, UBQLN4, UBR2, UBR4, UBR7, UBTF, UBXN7, UCHL5, UCK2, UGGT1, UHRF1, UHRF2, UMPS, UNC13D,
UNC5C, UPF1, UQCRC2, URB1, URB2, URI1, USP13, USP24, USP32, USP36, USP47, USP48, USP5, UTP18, UTP20, UTP25, UVRAG, UXT, VAMP8, VARS1, VAT1, VAV2, VCL, VCP, VCPIP1,
VHL, VKORC1L1, VPS13B, VPS13C, VPS26B, VPS26C, VPS35, VPS35L, VPS4A, VTA1, WAPL, WARS1, WASF2, WASHC5, WBP11, WDFY1, WDFY4, WDR1, WDR12, WDR3, WDR36, WDR4, WDR46, WDR5, WDR6,
WDR7, WDR75, XPO4, XPO5, XPO6, XPO7, XPOT, XRCC2, XRCC6, XYLT1, YARS1, YARS2, YKT6, YLPM1, YRDC, YTHDF1, YWHAB, YWHAG, YWHAQ, YY1, ZBED3, ZBED4, ZBED6, ZBTB12, ZBTB2,
ZBTB24, ZBTB44, ZBTB9, ZC3H14, ZC3H7B, ZDHHC5, ZDHHC9, ZFAT, ZFC3H1, ZFP41, ZFP92, ZGRF1, ZHX1, ZKSCAN1, ZMYM4, ZMYND19, ZNF106, ZNF121, ZNF142, ZNF146, ZNF169, ZNF197, ZNF202, ZNF207, ZNF281,
ZNF3, ZNF304, ZNF317, ZNF37A, ZNF507, ZNF510, ZNF573, ZNF609, ZNF618, ZNF639, ZNF644, ZNF749, ZNF852, ZNFX1, ZPR1, ZSCAN12, ZZEF1

Gene set: GSE199204,GSE211619 4 V 6 GLUTAMINE HUMAN
Study: GSE199204, GSE211619
